Gene set: Dorsomorphin
Species: Homo sapiens
Database: Enrichr library LINCS L1000 Chem Pert Consensus Sigs
Set type: genes differentially expressed after treatment with a drug or compound
Resource: https://maayanlab.cloud/sigcom-lincs/#/Download

Up-regulated or higher (245):
ACKR1, ACKR3, ACOT7, ACSL1, ACSL3, ADIRF, AIDA, AKIRIN1, ALB, ALDH5A1, ANOS1, ANXA1, ANXA3, AP2B1, APLP1, APLP2, APOA1, APOA2, APOB, APOC3, AREG, ARF4, ARG2, ARHGAP29, ARPP19,
ASNS, ASPN, ATF3, ATF4, BAG4, BMP2, BSG, BTG3, CA2, CAV1, CAV2, CCDC6, CCK, CD59, CDC42, CDH1, CEACAM8, CETN2, CFH, CHI3L1, CHN1, CLC, CLDN1, CLIC1, CLTC,
CLU, CNN3, COCH, COL11A1, CPE, CPM, CST3, CSTA, CTNNB1, CTSK, CXADR, CXCL10, CXCL11, CXCL13, CXCL14, CXCL9, CYB5A, CYBRD1, CYP26A1, CYP4B1, CYP51A1, DAZAP2, DCLK1, DCTN4, DDIT4,
DEFA4, DHCR24, DHCR7, DNAJC6, EGR3, EIF1, EIF2S3, EIF5A, ELOVL5, EMP1, ENOPH1, ENPP2, ENPP4, EPB41L3, EPCAM, EREG, ESR1, ETF1, ETS2, FABP5, FASN, FASTKD5, FCGRT, FGFR3, FKBP1B,
FOXJ3, FSD1, FUBP1, GAL, GBP1, GC, GJA1, GLUD1, GLUD2, GNB1, GNG10, GPC4, GPM6B, GPX3, GUK1, HACD3, HIGD1A, HMGCS1, HMGN5, HNRNPL, IFI27, IGF2BP3, IGFBP2, IKZF1, IL6ST,
INSIG1, ISYNA1, ITGAV, JAG1, KCNK12, KHDC4, KIAA0232, KLF10, KRT19, LAMTOR3, LDLR, LEPR, LPL, LRRC15, MAFF, MAOA, MAP1LC3B, MEX3C, MLF1, MME, MMP10, MMP9, MSMO1, MT1E, MT1F,
MT1G, MT1M, MXRA5, NLGN4X, NME1, NPY1R, NRAS, NSG1, NUP58, NUTF2, ORM1, PCDH9, PCK1, PDGFD, PDZD8, PELI1, PLEKHB2, PLTP, PMAIP1, PPIG, PRDX4, PRG2, PRKAR2B, PRR7, PSAT1,
PSTPIP2, PTP4A2, QDPR, RAB11FIP1, RAC1, RCAN1, RCN1, RGCC, RHOA, RIOK3, RIPK2, RNF10, RNF11, RTN1, SCARB2, SCD, SCG2, SCNN1A, SDC2, SDC4, SDF4, SEC14L1, SELENOP, SERPINA1, SERPINF1,
SERPING1, SESN1, SLC16A1, SLC30A1, SLC39A14, SLC39A6, SMIM7, SPINT2, SPON1, SQLE, SSR3, SST, STT3A, STX12, SYBU, TFPI2, TFR2, TFRC, THBS1, THY1, TIMP3, TLR2, TM4SF4, TMBIM1, TMBIM6,
TMED10, TMEM164, TMEM9B, TMSB15A, TNFAIP6, TPD52, TSC22D3, TUBB2A, TUBB2B, TWIST1, TXNIP, UBL5, UCHL1, UFM1, UGCG, VBP1, WASF1, WDR45B, YTHDF1, ZNF134

Down-regulated or lower (244):
ABCG1, ACTC1, ACTG2, ADARB1, ADNP, AGR2, AK1, AKR1B10, AKR1C2, AKR1C3, ALDH3A1, AMDHD2, AMIGO2, AOPEP, APEX1, AQP3, ARFIP2, ARHGAP25, ASF1A, ASXL2, ATP2A3, AUTS2, BAG3, BIN1, BRCA1,
BTG1, C2CD2, C2CD5, CANT1, CAPN3, CBR3, CCNA2, CCNF, CDC25B, CDC42EP3, CDKN1B, CEACAM5, CEBPA, CEMIP, CEP55, CHN2, CLTA, CNN1, COG2, COL16A1, COL7A1, CREB3L1, CRNKL1, CRTC3, CSRP1,
CX3CR1, CYREN, DAAM1, DDX10, DES, DHRS2, DIXDC1, DNAJB1, DOCK10, DOCK9, DUSP5, EDEM3, EEIG1, ELF5, EMX2, EPHB4, ERBB2, FANCL, FCGBP, FRMD4A, FXYD5, FZD2, FZD7, GALE, GALNT6,
GATM, GIN1, GOLGA8A, GRWD1, GTPBP8, HK2, HMOX1, HOPX, HOXC10, HOXC6, HPCAL1, HPF1, HSPA1A, HSPA2, HSPA6, HSPA8, HSPH1, ID2, IGF1R, IKBKE, IMPA2, IPO13, IRF2, ITGA5, JADE2,
JCHAIN, KANK2, KDM3A, KEAP1, KLF2, KLHDC2, KMT5B, KRT7, LACTB2, LBH, LCN2, LPXN, LYPD3, MAN1C1, MAT2A, MCM10, MEPCE, METTL18, MGAT2, MGP, MRPS31, MSRB1, MUC5B, MYH11, MYH3,
MZB1, NAGK, NAV2, NDE1, NDRG2, NET1, NFE2, NKG7, NKX3-1, NMI, NOL8, NOSIP, NOTCH1, NPAT, NRCAM, OAS1, ODAM, OPN3, ORAI3, ORC5, OXA1L, PACSIN3, PAN2, PAPSS2, PARP2,
PDLIM3, PDZRN3, PFKP, PHF3, PLAAT4, PLIN2, PLN, POLE2, POLG2, POP5, POU2AF1, PPFIBP2, PPP1R10, PROM1, PTPN4, PTPRCAP, PURA, RAB15, RAB29, RAD9A, RAP2A, RARRES1, RBPMS, RGS1, RHOB,
RHOBTB3, RIN2, RIN3, RMI1, RNF167, RPP38, S100A7, S100P, SCYL3, SELPLG, SERPINB5, SETDB1, SKP2, SLC24A3, SLC2A10, SMAD7, SMAGP, SMARCA2, SOBP, SOX4, SQSTM1, SRGN, SRSF7, ST18, SUPT20H,
SUV39H1, SUZ12, SVIL, SYNE1, SYNJ2, SYNM, TACC2, TAF5, TARP, TBC1D31, TBL1X, TBX3, TEX30, TFAP2C, TGIF1, THYN1, TIA1, TIMM9, TLE4, TMCO6, TNFRSF1A, TRAK2, TRAPPC3, TRIM29, TRIP6,
TRMT1L, TSEN2, TSPYL5, TUBD1, UAP1L1, UCP2, USP18, USP20, VASH2, VRK1, WDR6, WNT5A, ZBED5, ZC3H4, ZHX2, ZIC1, ZNF248, ZNF638, ZNF692
